Organism: Mus musculus
Source: Enrichr library RummaGEO DrugPerturbations 2025
Set type: genes differentially expressed after treatment with a drug or compound
Resource: https://rummageo.com/

Up-regulated or higher (5):
- Ndnf (neuron-derived neurotrophic factor)
- Capza1 (capping actin protein of muscle Z-line subunit alpha 1)
- Trh (thyrotropin releasing hormone)
- Anxa2 (annexin A2)
- Syt7 (synaptotagmin VII)

Down-regulated or lower (30):
Foxe1, Mgam, Shh, Foxl1, Selenop, Gli1, Nkx2-1, Emx1, Fgf10, Phox2b, Foxc2, Nkx6-1, Ptch2, Sim2, Nkx2-2, Wnt8b, Rspo2, Emx2, Ift88, Nkx2-4, Ferd3l, Hsd11b2, Foxf2, Nkx2-9, Cldn1,
Adamts16, Myod1, Kcns2, Foxa1, Foxa2

Set: GSE137177 1 V 4 FOLIC ACID MOUSE
Study: GSE137177
